Organism: Homo sapiens
Source: Harmonizome dataset Carcinogenome Chemical Perturbation Carcinogenicity Signatures
Set type: small molecule perturbation
Association: gene-small molecule perturbation associations by differential expression of gene following small molecule perturbation
Measurement: gene expression by L1000 assay

Increased expression (15):
- DNAJB2 (DnaJ heat shock protein family (Hsp40) member B2)
- COMP (cartilage oligomeric matrix protein)
- KDM5A (lysine demethylase 5A)
- C2CD2 (C2 calcium dependent domain containing 2)
- NR3C1 (nuclear receptor subfamily 3 group C member 1)
- KLHL21 (kelch like family member 21)
- GFOD1 (Gfo/Idh/MocA-like oxidoreductase domain containing 1)
- TSPAN6 (tetraspanin 6)
- DDX10 (DEAD-box helicase 10)
- CADM1 (cell adhesion molecule 1)
- CNNM3 (cyclin and CBS domain divalent metal cation transport mediator 3)
- RIC8A (RIC8 guanine nucleotide exchange factor A)
- SIRT3 (sirtuin 3)
- WIF1 (Wnt inhibitory factor 1)
- PWP2 (PWP2 small subunit processome component)

Decreased expression (11):
- DSG2 (desmoglein 2)
- DIPK1A (divergent protein kinase domain 1A)
- YME1L1 (YME1 like 1 ATPase)
- HMGCS1 (3-hydroxy-3-methylglutaryl-CoA synthase 1)
- MSMO1 (methylsterol monooxygenase 1)
- CTNND1 (catenin delta 1)
- BASP1 (brain abundant membrane attached signal protein 1)
- TSPAN3 (tetraspanin 3)
- MTPAP (mitochondrial poly(A) polymerase)
- THAP11 (THAP domain containing 11)
- GNA14 (G protein subunit alpha 14)

Gene set: CRCGN015_MCF10A.WT.HP_24H:D03
serotonin 11.11 um perturbation at 24 h in MCF10A.WT.HP (Carcinogenome)
